# BD-98-TG79_0.01uM

Organism: Homo sapiens
Source: Harmonizome dataset NIBR DRUG-seq U2OS MoA Box Gene Expression Profiles
Set type: drug perturbation
Association: gene-drug perturbation associations by differential expression of gene following drug perturbation
Measurement: gene expression by RNA-seq

Dose=0.01uM, Glipizide, K(ATP) Channel Blockers targeting KCNJ11, ABCC8, ABCC9 (Novartis, 3478)

Increased expression (2):
- UQCR10 (ubiquinol-cytochrome c reductase, complex III subunit X)
- MYL2 (myosin light chain 2)

Decreased expression (2):
TSR1 ARFGEF2

Link: https://pubchem.ncbi.nlm.nih.gov/compound/3478
